Gene set: Genes Down-Regulated In Htt-N171-82Q Vs Htt-N171-19Q Changed Genes In Rat Striatal Neurons GSE1918
Species: Mus musculus
Database: Enrichr library HDSigDB Mouse 2021
Study: GSE1918
Set type: gene signatures collected for Huntington's disease research
Resource: https://www.hdinhd.org/

Genes (227):
Acat1, Ackr3, Adarb1, Akap7, Alcam, Amigo2, Ank3, Apba2, Arpp21, Asic2, Asph, Atp1b1, Atp2a2, Atp2b2, Atrnl1, Baiap2, Bambi, Brinp1, Bzw2, C1qtnf4, Cacnb2, Cacng3, Cadps, Cadps2, Camk2a,
Camkv, Cbarp, Ccn2, Cd200, Cdh13, Cdo1, Cds1, Celf4, Chn1, Chrm3, Cited2, Cnksr2, Cnr1, Cort, Cox6a2, Cplx1, Cpne5, Cracdl, Crtac1, Cxxc5, Dclk1, Dgkz, Dlgap1, Dnm3, Drd1,
Dusp1, Dusp14, Elmod1, Enc1, Epb41l1, Epha4, Ets2, Foxp1, Fstl1, Gabbr2, Gabra5, Gad1, Gas7, Gda, Gdf10, Glra2, Gls2, Gmpr, Gpr155, Gpr6, Gpr88, Grem1, Gria3, Grp, Gucy1a1,
Gucy1b1, Hrh3, Hs3st1, Hs3st2, Htr2c, Igf1, Igfbp3, Inpp4b, Iqsec1, Itpr1, Ivns1abp, Kcna1, Kcnc1, Kcnc2, Kcnd2, Kcnd3, Kcnip2, Kcnj4, Kcnk13, Kcns3, Lamb1, Lbh, Limch1, Lmo4, Lmo7,
Lnx1, Lpl, Lratd1, Lzts1, Mapk10, Mat2b, Mef2c, Meis2, Mmd, Mpped1, Mtfp1, Myo5b, Myt1l, Ncald, Necab2, Nefh, Nefl, Nefm, Nell1, Nell2, Neu2, Nexn, Ngef, Nnat, Nos1ap,
Nptx1, Npy, Nr4a3, Nrgn, Nrsn1, Nrxn3, Nsg2, Ntm, Ntng1, Ntrk2, Nudt4, Nxph1, Olfm1, Opcml, Oxct1, Patj, Pcp4, Pcp4l1, Pde10a, Pde2a, Pde4b, Pdlim3, Pdzrn3, Peli1, Penk,
Pgbd5, Pgm2l1, Pip4k2a, Pitpnm2, Plcb1, Plcl1, Plcxd3, Plk2, Pmepa1, Pmvk, Pnoc, Ppm1l, Ppp1r1b, Ppp3ca, Prkcb, Prkce, Prss23, Pthlh, Ptma, Ptpn5, Ptprd, Ptprf, Pvalb, Rapgef5, Rasd1,
Rasd2, Rasl11b, Rbfox3, Rcan2, Reln, Rgs2, Rgs4, Rtn4rl1, Ryr2, Ryr3, Scg2, Scn1a, Septin6, Serpini1, Sgk1, Sipa1l1, Sla, Slc24a3, Slco1c1, Snca, Sorcs2, Sorcs3, Sphkap, Spock2, Sst,
Sstr1, Stk32c, Stmn1, Stmn4, Syndig1, Synpr, Sytl2, Tcap, Tle2, Tmeff1, Tmem41a, Tmem65, Tnik, Tpbg, Trib2, Trio, Trpc3, Trpc4, Tspan5, Ttc7b, Usp2, Vgf, Vldlr, Vsnl1, Wipf3,
Wscd1, Ywhah
